Silenced gene: CSNK1A1
Species: Homo sapiens
Database: CM4AI KOLF21J CRISPRi Gene Perturbation Atlas, Harmonizome

Up-regulated genes (246):
C15orf62, CHRNB3, F5, KLHL32, SETD6, RXFP1, ZNF143, GPAT3, PCDHB10, AZIN2, RSPH10B, PCDHAC2, AHSG, PDIA5, LGALS14, PIGO, FAM124B, FAF1, ZNF404, OSGIN1, GPR68, RUMY3, HAPLN1, OR5H2, ABCC10,
CCDC166, C1orf87, NOS3, CCL2, COX6A2, H2BC13, ERLEC1, LEF1, TGM2, CNGA4, CYSRT1, GID8, ST18, ELAVL3, ZNF441, TMT1B, NELL1, SPOCD1, ESR1, SMCO2, INMT, DDX51, SSX1, GABRA6, FOSB,
NAA11, HEYL, CD300A, CSRP3, CD19, KIAA2012, CDH15, ANO7, HORMAD1, VMA22, MSX2, EXTL1, PCP4L1, FNDC1, TYMP, KTN1, SIGLEC15, POF1B, MASP2, COXFA4L3, RNF222, TTPA, ABHD15, JUNB, DTNB,
POU2F3, RGS4, PTAFR, ICAM5, WLS, PAGE4, TUBB1, ITLN2, ARMC12, SSBP4, MICAL2, CRTAC1, PTGES, NPNT, SFRP4, CDK5RAP2, PTPN22, CHRNA9, LOC124902436, RHCE, CREB3, NKPD1, SDC4, ANAPC4, GNG8,
SERPINE2, AQP1, CFAP54, FAIM2, ARHGEF25, MUC16, SLC46A1, OVGP1, ORC1, LGALS3, DHRS11, TBKBP1, KANK4, PCDHB2, ABCB1, FLT3, LOXHD1, TNFRSF11B, KATNAL1, S100PBP, TAS2R30, KRAS, RGS8, GIP, IQSEC3,
FZD4, RPL3L, ZNF641, DOT1L, LYST, ZNF541, H4C1, PCDHB9, SLC49A3, ZSCAN22, ENTPD4, PAX3, TBXA2R, GH2, ADAMTSL2, SRGAP1, PIWIL4, RASA4, CDYL, ADRA2B, AJM1, SNRNP70, KRT222, COL11A2, CLDN19,
LDLR, HUNK, SLC22A15, KATNB1, PAX5, HCN4, ERFE, RGCC, CDH6, VSTM1, C11orf24, BTNL9, TMPPE, FAM163A, CCDC194, SPATA32, IFT172, NLRC4, NIPAL1, GSDME, CA1, LRRTM1, SMLR1, CERCAM, ZIC4,
MBLAC1, ITPR3, SAMD11, FLNB, ZAR1, GPR143, EPCAM, CLIC2, FOXN4, MIP, ZNF469, TXN2, PHKA2, SNRPB2, NREP, TNFRSF14, DRC7, NOTCH2NLR, CC2D2A, FAM181B, ALOX5, HS3ST6, EVI2A, MGAM, GJA4,
DDX47, GOLGA8N, TP53AIP1, PLCXD3, KCNK7, BTBD9, CDH26, TPSB2, REXO1, RPAP1, C9orf43, FANCA, TMEM200C, TM4SF1, SPMAP2L, ABCG2, BAX, ECT2L, MYL11, EPHA8, ACRV1, LRRC39, PLP1, MGAM2, OR14A2,
CRIP1, MYZAP, SAMD10, COL17A1, HRC, DNAH2, FABP3, EFCAB3, ZNF629, INSYN1, DNASE1L2, SLC24A4, SH2D5, SLC16A11, ZNF492, ASB14, ASCL3, STOML1, GPR171, PDCD1LG2, PTGER2
